amoxapine-1931
Homo sapiens, Harmonizome dataset CMAP Signatures of Differentially Expressed Genes for Small Molecules

Set type: small molecule perturbation
Association: gene-small molecule associations by differential expression of gene following small molecule perturbation
Measurement: gene expression by microarray

Increased expression (100):
NCAPG PLSCR3 GBF1 SLC5A2 GRK6 DECR2 BMAL1 PIEZO1 IGHG1 INPP5B ATF6B CNPY3 HSPG2 B3GALT4 EFNB3 ZNF444 CHN1 MRPL33 ZNF287 GPR4 RPS21 ZHX3 DHPS LRP3 PRDM2
NCOA3 SIN3B NKIRAS2 RANBP3 AIM2 MAST4 ATXN2 CDH2 VRK3 TSPAN8 RCN3 CST8 TEAD3 SNAPC2 PLEKHO2 ZNF609 SUPT6H ACBD4 ABCB6 CDC42EP1 MARK2 FZD8 TNFRSF10B FAAP100 GFOD2
IKZF1 SEMA4A SRGAP2 HMOX1 XPC TMEM161A NOTCH2 FAM117A CIZ1 PHKG2 MCAT FBXO42 FASTK ZFYVE9 LPAR2 HOXB13 ATN1 ACVR1B PPDPF DMAC2 PASK ZNF318 WSCD1 RAB11B MICALL1
PIM2 SHB ZGPAT DUSP6 RAB3A PBXIP1 THAP3 RGS3 STARD8 APLP1 TNFAIP1 CHD3 CSNK1G2 ST3GAL2 ZNF282 PDK2 SYDE1 CHAC1 NSUN5P1 DAG1 GMPPA ADISSP NUDT1 SLC31A1 DKFZP586I1420

Decreased expression (99):
- OAS3 (2'-5'-oligoadenylate synthetase 3)
- ATP8B1 (ATPase phospholipid transporting 8B1)
- ACO1 (aconitase 1)
- SLC25A38 (solute carrier family 25 member 38)
- NAA50 (N-alpha-acetyltransferase 50, NatE catalytic subunit)
- TMED7 (transmembrane p24 trafficking protein 7)
- CXCL6 (C-X-C motif chemokine ligand 6)
- SLC35A3 (solute carrier family 35 member A3)
- CD302 (CD302 molecule)
- EIF1AX (eukaryotic translation initiation factor 1A X-linked)
- SGMS1 (sphingomyelin synthase 1)
- DUSP11 (dual specificity phosphatase 11)
- TRMT13 (tRNA methyltransferase 13)
- PRELID3B (PRELI domain containing 3B)
- MICB (MHC class I polypeptide-related sequence B)
- MICU2 (mitochondrial calcium uptake 2)
- MAD2L1 (mitotic arrest deficient 2 like 1)
- H2BC4 (H2B clustered histone 4)
- KCTD5 (potassium channel tetramerization domain containing 5)
- ZNF302 (zinc finger protein 302)
- AMIGO2 (adhesion molecule with Ig like domain 2)
- MORC3 (MORC family CW-type zinc finger 3)
- RPS25 (ribosomal protein S25)
- DCK (deoxycytidine kinase)
- RAP1GAP2 (RAP1 GTPase activating protein 2)
- JADE1 (jade family PHD finger 1)
- POLR2B (RNA polymerase II subunit B)
- EZH2 (enhancer of zeste 2 polycomb repressive complex 2 subunit)
- NUP43 (nucleoporin 43)
- PIK3C2A (phosphatidylinositol-4-phosphate 3-kinase catalytic subunit type 2 alpha)
- EPM2AIP1 (EPM2A interacting protein 1)
- TSC1 (TSC complex subunit 1)
- FBXO5 (F-box protein 5)
- LACTB2 (lactamase beta 2)
- PRPF38B (pre-mRNA processing factor 38B)
- TSEN2 (tRNA splicing endonuclease subunit 2)
- CHORDC1 (cysteine and histidine rich domain containing 1)
- MINDY3 (MINDY lysine 48 deubiquitinase 3)
- ACADM (acyl-CoA dehydrogenase medium chain)
- DOLPP1 (dolichyldiphosphatase 1)
- SIRT7 (sirtuin 7)
- C1GALT1 (core 1 synthase, glycoprotein-N-acetylgalactosamine 3-beta-galactosyltransferase 1)
- TGS1 (trimethylguanosine synthase 1)
- BCL10 (BCL10 immune signaling adaptor)
- SPAG16 (sperm associated antigen 16)
- CEP85 (centrosomal protein 85)
- UBA2 (ubiquitin like modifier activating enzyme 2)
- SERPINB2 (serpin family B member 2)
- PCNX4 (pecanex 4)
- CPOX (coproporphyrinogen oxidase)
- IFNA17 (interferon alpha 17)
- DCTN4 (dynactin subunit 4)
- ECT2 (epithelial cell transforming 2)
- NOD1 (nucleotide binding oligomerization domain containing 1)
- DCPH1 (damage control phosphatase 1)
- FAM193B (family with sequence similarity 193 member B)
- E2F8 (E2F transcription factor 8)
- UFM1 (ubiquitin fold modifier 1)
- ADAT1 (adenosine deaminase tRNA specific 1)
- TENT5A (terminal nucleotidyltransferase 5A)
- KCTD3 (potassium channel tetramerization domain containing 3)
- NIPSNAP2 (nipsnap homolog 2)
- RPRD1A (regulation of nuclear pre-mRNA domain containing 1A)
- MRPL19 (mitochondrial ribosomal protein L19)
- ISOC1 (isochorismatase domain containing 1)
- AHR (aryl hydrocarbon receptor)
- PAK1IP1 (PAK1 interacting protein 1)
- TAF5L (TATA-box binding protein associated factor 5 like)
- LMNB1 (lamin B1)
- NAP1L2 (nucleosome assembly protein 1 like 2)
- SNRPB2 (small nuclear ribonucleoprotein polypeptide B2)
- USP8 (ubiquitin specific peptidase 8)
- GCA (grancalcin)
- OXR1 (oxidation resistance 1)
- HAS2 (hyaluronan synthase 2)
- PARG (poly(ADP-ribose) glycohydrolase)
- GTF2F2 (general transcription factor IIF subunit 2)
- KLC2 (kinesin light chain 2)
- SLC25A24 (solute carrier family 25 member 24)
- SCML1 (Scm polycomb group protein like 1)
- CNN3 (calponin 3)
- IL18 (interleukin 18)
- SPATS2 (spermatogenesis associated serine rich 2)
- RPL23AP7 (ribosomal protein L23a pseudogene 7)
- YTHDF3 (YTH N6-methyladenosine RNA binding protein F3)
- SPAG1 (sperm associated antigen 1)
- UBE2NL (ubiquitin conjugating enzyme E2 N like (gene/pseudogene))
- DNAAF2 (dynein axonemal assembly factor 2)
- PPP1CB (protein phosphatase 1 catalytic subunit beta)
- ACAP2 (ArfGAP with coiled-coil, ankyrin repeat and PH domains 2)
- TCTN1 (tectonic family member 1)
- ZNF217 (zinc finger protein 217)
- SLC36A1 (solute carrier family 36 member 1)
- NOL6 (nucleolar protein 6)
- SDHAF3 (succinate dehydrogenase complex assembly factor 3)
- NDUFAF4 (NADH:ubiquinone oxidoreductase complex assembly factor 4)
- AIRIM (AFG2 interacting ribosome maturation factor)
- ABCD3 (ATP binding cassette subfamily D member 3)
- NEMF (nuclear export mediator factor)
